Organism: Homo sapiens
Source: Enrichr library LINCS L1000 Chem Pert
Set type: genes differentially expressed after treatment with a drug or compound
Resource: https://clue.io/

Up-regulated or higher (38):
TCEA2, KYAT3, ADAMTS8, LMF2, BMAL1, BBIP1, HSPA1L, GRM4, PSMB5, CDKN2D, COL19A1, TP53BP1, AKT1, LSM14A, CACNA1H, PIGF, IFNGR1, LRCH1, NPAS2, ADCY9, TOR1AIP1, POLD4, QKI, CACNA1G, ELAVL1,
CCNA2, CCDC22, LINC03124, HCCS, ATP6V0E1, CAPN10, BMP7, TP53, DPYSL4, CYP51A1, IKBKB, LSM6, CFLAR

Down-regulated or lower (104):
DCAKD, DNAJC9, H2AC8, BAHCC1, TEDC2, CD84, GNAS, CDKL5, LSR, CD86, ARHGEF40, GK, CDC16, ALOX12, C19orf53, KIFBP, GUCY1A2, ZC2HC1C, BCL6, ADAM5, ACOT13, CLTCL1, BCKDHB, PSME2, CNOT4,
GPATCH3, IRF5, CYP2D6, APPBP2, BOP1, B4GALT7, CES3, ADRB2, RRP8, CROCC, ATP8B4, MAPKAPK2, BECN1, STAT5B, ADCY1, CDC14B, HROB, ARL1, FUBP1, ACTB, DEGS1, FGFR2, CENPC, ATN1, AMD1,
BABAM2, NUP133, GRK3, CIAO3, IL1B, ADGRE3, ATP5MJ, ANKHD1, ASB1, FRAT1, GLP2R, CRYBB1, HMBS, MSH6, CNIH1, DUSP3, ANKRD27, TIMM17B, GUCA2B, CHIC2, GAP43, ACTR5, H2BC5, ANKRD12, GPX7,
FOLH1, AMH, BCL7A, EED, GABRG2, FGF18, ARMC8, DDOST, BTN3A1, GFI1B, LAGE3, GORASP2, TIMM9, ANKRD36BP2, LYRM1, COL4A6, OXCT1, FERMT2, CASP3, C2CD2, GNB3, EPS8L2, PAFAH1B3, CHMP6, CD47,
COL5A1, CALR, APAF1, MYL9

Gene list: CPC014 VCAP 24H-BRD-K49865102-10.0
